# CPC002 HA1E 24H-mebendazole-10.0

Organism: Homo sapiens
Source: Enrichr library LINCS L1000 Chem Pert
Set type: genes differentially expressed after treatment with a drug or compound
Resource: https://clue.io/

Up-regulated or higher (108):
ABCB6, ABHD6, ACTL7A, ADAM12, ADAM23, ADK, ADRA1A, AHCYL2, ALG12, ALX3, AMPH, ANK2, ARHGAP28, ATF1, ATP11B, ATP1B1, ATP6V0C, ATRX, ATXN2L, BAHCC1, BRD3OS, CA4, CBLB, CBX3, CCDC144A,
CCL18, CCND2, CDK17, CEP104, CPOX, CST6, CTNNAL1, CTSS, CTTN, DNAJB4, DOCK6, EI24, EIF2B3, FAM234B, FOXN3, GCLC, GPRASP3, HDAC6, HNRNPH3, IDS, IL16, IL6ST, IMPG1, IMPG2, ITGA2B,
ITGB1BP1, ITSN1, KAT7, KAT8, KHDRBS3, KRT4, KRT5, LAMP1, LMO4, LOX, MACF1, MAPRE3, NEUROD6, NPR1, NQO2, NR0B1, NR4A2, NTRK2, ODR4, P4HA2, PAH, PCNA, PIP4K2A, PRAF2, PRAMEF11,
PRPF18, PRY, PSG3, PTMA, RBMS1, SEC63, SFRP1, SGF29, SMPD1, SNAP25, TACR1, TBC1D1, TGFB2, TJAP1, TRMT13, WASHC3, YME1L1, ZNF512B, ZNF783, ZNF787, ZNF79, ZNF839, ZNF93, ZNHIT1, ZNHIT2,
ZNHIT3, ZNHIT6, ZNRF4, ZRSR2, ZSCAN12, ZSCAN16, ZYX, ZZEF1

Down-regulated or lower (91):
CDKN1A DDX3X IGFBP2 PRKAR1B CEP135 RPA1 CSGALNACT2 BNC2 ARID5B ABCC2 ACTG1 IGFBP1 PLXND1 ARTN C11orf71 FXR1 BEX4 CENPN COLGALT2 CALR EXOC7 DYRK1B H2AC11 CALD1 CYSLTR2
CD7 GABRB3 CLEC16A AFM CCL18 ALDH18A1 RPL39L GULP1 DHRS12 COCH GUCY1A2 C14orf93 CCDC59 POU5F1P4 PPP1R17 CEP85 PDIA6 ACTN2 BAZ2A CD24 AKT1 DCK LSR ELOVL6 DEXI
CDKN2D BORA ELAVL4 POP4 HBB ABCC3 AKR1C1 MUC1 CIAPIN1 HTRA1 ABCE1 ADCY2 MYL9 ABCG1 FLT1 CCHCR1 DNAJC9 MCOLN1 CEP164 ADSS2 ST3GAL5 CYLC1 TMEM267 AKAP13 CALM1
STIMATE HRH3 ARHGAP35 CRB1 PRKAR1A PRCP C6orf62 BPHL TM9SF3 ETV6 CALCRL SPAG7 EYA2 HINT1 NUP133 TMEM109
